BRD-K12343256_trametinib_HT29_24_h_1.11_um
Homo sapiens, Harmonizome dataset LINCS L1000 CMAP Signatures of Differentially Expressed Genes for Small Molecules

Set type: small molecule perturbation
Association: gene-small molecule associations by differential expression of gene following small molecule perturbation
Measurement: gene expression by L1000 assay

Increased expression (163):
TPP1, H2AC25, LCN2, TAX1BP1, VPS13C, ARMCX1, CDC50B, FOXO3, PINK1, CLIC5, PHYH, ANXA4, AKR1C3, RAB11FIP1, HBP1, HMOX1, BNIP3L, ST6GALNAC2, ORAI3, SCGB2A1, HECA, SULT1C2, SLC4A4, WFDC2, CRYAB,
GPX3, 1060P11.3, INSIG2, MXI1, RAB9A, CFB, CTSA, QPRT, MVP, RARRES1, AKR1C1, RAB29, RALGPS1, BAZ2B, ZKSCAN1, WDR19, PIK3R3, PROM1, SELENBP1, RB1CC1, DDAH2, TMEM59, MAFB, TNFSF10, FOLR1,
BAMBI, REG1A, MID1, HLA-E, PIK3IP1, SLC35E2B, LAMA3, C1RL, IDH1, TNS3, ATP9A, PRR15L, FOXO4, MAF, LXN, CEBPA, CDKN1C, VPS13B, ELF3, TSPAN1, PDZK1, CEACAM6, AAMDC, NBR1, SELENOP,
N4BP2L2, CCPG1, SPINK1, OFD1, OLFM4, ZSWIM8, FGFR2, TTC39A, YPEL5, RBKS, PBLD, BBS1, DEPP1, INAVA, CCN3, ABAT, SYNE2, NMRK1, SOX4, EFHC1, CITED2, KLHL24, CYP4B1, SKAP2, H2AC6,
ERBB3, RBP4, CFI, CBLB, SLC1A1, SEL1L3, PROS1, ACKR3, NCK2, PRSS8, KDM3A, GSDMB, KCNMA1, SULT1A1, CES2, PDZK1IP1, PCK1, ANKRD36B, AKR1C2, DDX17, CD24, TRIM2, VWA5A, TOX, PIK3C2B,
EFNA1, BTG1, H1-2, SLC3A1, PSMB8, KRT7, SLC44A4, PPL, ADD3, SESN1, CCNG2, AMACR, H2BC5, FAM107A, DECR1, GSN, PBXIP1, CEP70, DNAJB2, ASAH1, NUPR1, SLPI, IL1R1, KLF5, CDH1,
BLNK, HMGCL, HLA-DQA1, CALCOCO1, TSPAN31, PDCD4, DIAPH2, DEFB1, RABGAP1L, UCP2, DDIT4, TSC22D3, MAOA

Decreased expression (176):
ABCE1, ADORA2B, AMD1, ARHGDIA, ASF1B, ATAD2, ATF5, AURKA, AURKB, BIRC5, BOP1, BYSL, C1QBP, CAD, CCN1, CCNA2, CCND1, CCNE2, CD320, CDC20, CDC25A, CDC45, CDC6, CDCA3, CDK1,
CDKN3, CDT1, CENPN, CENPU, CEP55, CHEK1, CHEK2, CHST2, CIT, CKS2, CSE1L, CTNNAL1, CTPS1, DDX10, DDX21, DKC1, DKK1, DPH2, DSCC1, DTL, DUSP6, ECT2, EEF1E1, EIF1AX, EIF3B,
ELOVL6, EMG1, ENO1, EREG, EXO1, FABP5, FAM216A, FASN, FAT1, FEN1, FOSL1, FOXM1, FST, FXYD5, GAL, GCH1, GEMIN4, GINS1, GINS2, GINS3, GTPBP4, H2AX, HPRT1, HSPA8, HSPD1,
IARS1, IER3, IFRD2, INPP1, ITGB5, KCTD12, LIG1, LMNB2, LOXL1, LTF, LY6E, MAD2L1, MCM10, MCM2, MCM3, MCM4, MCM5, MCM6, MCM7, MKI67, MRPL12, MRPL3, MRTO4, MTCL1, MYBL2,
MYC, NCAPD3, NCAPG, NHP2, NLE1, NME1, NOLC1, NOP16, NOP2, NOP56, NPM3, NRGN, NXT1, ODC1, PA2G4, PAICS, PBK, PCLAF, PCNA, PDSS1, PFAS, PHLDA1, PHLDA2, PLK1, PNP,
POLD2, POLE2, POLR1G, PPAT, PPIF, PPRC1, PRC1, PRMT1, PRMT5, PTGS2, PUM3, PUS7, PYCR1, RAD51, RAN, RANBP1, RFC2, RFC3, RIOX2, RRM1, RRM2, RRP15, RRS1, SEH1L, SHCBP1,
SNRPB, SRM, SUV39H1, SYNCRIP, TACC3, TESC, THBS1, TIMM9, TIPIN, TK1, TMEM158, TMPO, TNFRSF21, TOP2A, TPX2, TRIP13, TSR1, TYMS, UBE2C, UBE2S, UCK2, VRK1, WDR12, YKT6, YTHDF1,
ZWINT
